Cytosine Alpha-Ketoglutarate Tet-Tdg Reactivation GSE106178 2
Mus musculus, Enrichr library RNAseq Automatic GEO Signatures Mouse

Study: GSE106178
Set type: genes differentially expressed between conditions of a GEO RNA-seq study

Up-regulated or higher (250):
6430571L13Rik, 9430015G10Rik, Ablim3, AC109138.1, AC182748.3, ADSS, Afdn, Agrn, Als2cl, Amer1, Amigo3, Ampd2, Ankrd10, Ankrd16, Ankrd39, Ap1s3, Arap3, Arhgap18, Arhgap27, Arhgef1, Atcay, Atxn7l2, BC037034, Bcl2l12, Ca8,
Carns1, Caskin1, Cav1, Cc2d2a, Ccdc146, Ccdc69, Ccdc78, Ccl25, Ccm2l, Ccnl1, Ccnl2, Ccnt2, Cd274, Cd46, Cdh23, Chek2, Clasrp, Cpeb1, Cpne8, Ctf2, Cxxc5, Cyp2d22, Cyp4b1, Cyp4f13, Cyp4x1,
Dennd6b, Dffb, Dgkz, Dnmt3b, Dynlt1c, Ecscr, Egr2, Eqtn, Erg, Esam, Fam193b, Fcsk, Fnbp4, Gbp2, Gbp3, Gbp9, Gdf1, Ggnbp1, GM10160, Gm10762, GM11032, Gm12879, Gm13722, GM20721, GM21897,
Gm42715, Gm42857, Gm42927, Gm45038, Gm6882, Gm8355, Gm9821, Grap, Gss, H2-Q10, H2-Q4, Hacd4, Ppox, Hdac7, Hemk1, Hmgb1-ps8, Hnrnpl, Hoxa7, Hpf1, Hsd3b2, Ifi213, Ift27, Iigp1, Inpp5b, Ints6l,
Invs, Irf9, Itga6, Itgb6, Jak3, Elk3, Klf2, Klhl31, Klhl6, Krabd3, Lgals4, Limd2, Lims2, Lrrc45, Lyn, Mamstr, Mapk3, Mettl25b, Mfsd2b, Mlh1, Morc2b, Mrgprc2-ps, Mtx3, Muc4, Myo5c,
Myod1, Ncapd2, Nle1, Nlrc5, Nos2, Npc1l1, Npr1, Ntf3, Nwd1, Nxf1, Ophn1, Or51e2, Ormdl2, Otub2, Ovgp1, P2rx6, Pabpn1, Pdzd7, Per3, Pfas, Phka2, Phldb2, Pigb, Pik3c2b, Pik3r6,
Pin4, Pla2g4b, Plcb1, Plekha6, Plekhh3, Pp2d1, Ppp4r1l-ps, Prpf39, Ptprs, Pwwp3a, Rab2b, Rab40b, Rabep2, Rad9b, Rbm12b2, Rccd1, Pan2, Rfx5, Rhob, Rnf122, Rnf213, Rtel1, S1pr1, Scarf1, Scd2,
Scin, Sdc3, Sec11c, Sec14l5, Sema6a, Sema6d, Septin4, Sfi1, Sfswap, Sfxn5, Sgip1, Sirt4, Skp2, Slc12a9, Slc25a23, Slc26a10, Slc28a2, Slc35b4, Slc35e2, Slc39a2, Slc50a1, Slx1b, Smtn, Snapc4, Snrnp70,
Snx6, Sobp, Sp100, Sparcl1, Srebf1, Ssbp4, St6galnac3, St8sia4, Stab1, Stat2, Sult1a1, Sumf2, Tada2a, Tatdn3, Tcea2, Tcim, Tead3, Tedc2, Tgtp2, Tle2, Tm4sf1, Tmem181a, Tmem181b-ps, Tmem184b, Tmem233,
Tmem44, Tmem72, Tnk2, Tra2a, Trim11, Trim12a, Trim12c, Trp53i11, Trub1, Tspan13, U2af1l4, Uba7, Ushbp1, Vmn1r58, Vsig2, Xpo6, Yeats2, Zcchc7, Zfp14, Zfp488, Zfp658, Zfp69, Zfp692, Zgpat, Zkscan3

Down-regulated or lower (250):
Tbc1d15, Gtf3c4, Arfgef2, Myom1, Gm10359, Hk2, Bcl2l13, Fitm2, Dync1h1, Ankrd1, Herc3, Vps35, Gpam, Dusp4, Gm14117, Gabarapl1, Gm6505, Nt5dc3, Rora, Prima1, Srp54a, Stk24, Tbc1d16, Dusp16, Fnip1,
Bach1, Etf1, Erc1, Gna13, Srl, Pdpr, Abra, Crbn, Plekhm2, Mafk, Zfp617, Mavs, Heatr3, Tent4a, Ppp6r2, Tmem140, Zfp568, Slc25a34, Clec16a, C3, Gm12671, Rab11fip5, Penk, Clip4, Plin3,
Zfp106, Ifrd1, Tent5a, Dgkd, Sms-ps, Atp2b3, Pnpla8, Nbas, Pdxdc1, Fbxo30, Gpr157, Smcr8, Cyp1b1, Gys1, Plekhb2, Golga4, Clic5, Foxo1, Gm8325, Bmp2k, Ern1, Slc35e1, Fbxw11, Actc1, Kcna7,
Ipp, Alpk2, Erlec1, Cast, Slc41a1, Spsb1, Mims1, Ip6k3, Fsaf1, Ntn4, Lpin1, Nln, Canx, Lyz2, Prkg1, Gpat4, Gm10309, Myc, Tmed2b, Cluh, Nr4a3, Usp28, Ankrd33b, Gsn, Xirp1,
Gm10052, Ascc3, Ube3c, H1f4, Mtor, Jmy, Atf1, Pdpk1, Gm10705, Styxl2, Crkl, Hbegf, Tut4, Pitrm1, Retreg1, Ptges3-ps, Slc35f5, AU040320, Wfs1, Gspt1, Dnajc27, Ddx21, Gm28036, Klhl34, Cab39,
Fbxl17, Ccdc85c, C1qa, Ubc, Aff1, Pank1, Gm5345, Ms4a4a, Acacb, Alpk3, Nos1, Nadk2, Sspn, Ppp1ccb, Zyg11b, Ppargc1a, Lamc2, Pdk4, Tiam2, Syt12, Acss1, Gm44126, Atf6, Pdp2, Foxj3,
Sync, Scaper, Glg1, Parg, St3gal5, Cacna1i, Dnajb9, Naa25, Vps33a, Tbc1d1, Clip1, Tns3, Smad5, Hif1an, Bmpr1b, Erbin, Sema4d, Slc60a2a, Cdhr3, Mmp14, Ap2m1-ps, Ifi205, Prelp, Cmtm4, Rrp12,
Slc8a1, Dynlt1-ps1, Flnc, Fbxo38, Itpkc, Sorbs1, Myoz3, Oxsr1, Akap1, Samd4, Nrip1, Rel, Lpgat1, Hectd1, Mmut, Rassf8, Gpat3, Eif4ebp2, Irs2, Osbpl11, Usp13, Nfe2l1, Slc43a2, Dusp18, Myh10,
Zbtb16, Cep170, Mmp2, Acot2, Synpo, C1qb, Pm20d2, Zxdc, Svip, Nt5c1a, Ddb1, Extl1, Ogfod1, Nploc4, Clint1, Trf, Cma1, Rapgef1, Gm14388, Scara5, Mfap1a, Pja2, Ipo5, Txnrd1, Htra3,
Gvin-ps2, Cnot1, Adcy9, Oxsm, Irs1, Jak1, Lmod2, Sdc4, Tacc2, Insr, Eif4a-ps4, Kif16b, Taco1, Foxo3, Agt, Hdlbp, Ppara, Trim63, Pde4d, Garem1, Ptpn11, C7, Camsap1, Tsc1, Wipf3
